Cyclosporin A_RPMI-7951
Homo sapiens, Harmonizome dataset Tahoe Therapeutics Tahoe 100M Perturbation Atlas

Cyclosporin A perturbation in RPMI-7951 cell line (Tahoe Therapeutics)

Set type: drug perturbation
Association: gene-drug perturbation associations by differential expression of gene following drug perturbation
Measurement: gene expression by RNA-seq

Increased expression (100):
MYH9, FN1, PGK1, VEGFA, ZNF292, GOLGA4, MT2A, NAV2, FLNB, FNDC3B, CD109, NDRG1, HIF1A, HUWE1, CENPF, UBA6, KLF7, DSCAM, NAMPT, MKI67, XPO1, TFG, MAP4K4, ITGB1, DCBLD2,
STC1, KMT2E, UBR5, ATP13A3, ADAM17, SETD5, RAD21, MSN, PLEC, GARS1, GPCPD1, SEPTIN7, TNIP1, WAC, IGFN1, RBM39, RBPJ, OGA, ACTN4, HNRNPA2B1, EEF2, CALD1, RAD23B, OGT, HMGB2,
YEATS2, BRWD3, ANKRD11, NONO, RNF145, INSIG2, SNAP25, TRIO, ITCH, PABPC1, HNRNPU, BHLHE40, CD44, NUP58, LRRFIP2, RB1CC1, FMNL2, SMC4, FLNA, DIAPH3, SOD2, MCTP2, WSB1, USP9X, LCORL,
COPA, SPTBN1, SUPT5H, MMP12, MLLT10, TOP2A, DOCK5, DDR2, VIM, LUC7L3, NCKAP1, HNRNPA1, ECT2, AFAP1, NGLY1, NUMA1, ERO1A, RRBP1, NKTR, TPX2, RTN4, FOXJ3, YBX1, BIRC6, PRRC2C

Decreased expression (100):
HLA-B COL1A2 SPARC TIMP3 COL1A1 B2M IFI6 FTL SERPINE1 EGR1 IER3 HLA-A EXT1 PSD3 COL6A1 TPT1 CDH13 IGFBP3 MAGI2 LOC102724023 PARP14 SP100 TGFBI TMEM178B AGAP1
ABL2 HLA-C IFIH1 PTPRG ITPR1 HLA-E ZBTB20 NAV1 ZC3HAV1 IL1B LOXL2 GLIS3 IFITM3 PITPNC1 TPM4 COL6A2 IGFBP5 FRMD4A EIF4G3 APCDD1L PLOD1 IMMP2L ZSWIM6 MAML3 RPL31
CXCL8 STAT1 COL5A3 ZBTB38 TIMP1 TFPI2 VCL ZHX2 RSAD2 SHISA5 ASAP1 TNS3 SCD RALY EGFR CADM1 SQSTM1 MCL1 FHIT SLIT2 IFIT3 GAPDH SERPINE2 NREP TMSB10
HSP90AA1 LRRC23 NCOA7 RPL35A ACTG1 FOSB ARL4C IFI16 POTEF HDAC9 CCND1 EML5 FAM20C SEMA5A SDK1 TNNC1 PMP22 RAI14 RPS24 ZFP36L1 PXDN RIGI ARF4 EXOC4 AGO3
